# 24hr iproniazid

Organism: Rattus norvegicus
Source: Enrichr library TG GATES 2020
Set type: genes differentially expressed in rat or human cells and tissues after a compound
Resource: https://toxico.nibiohn.go.jp/english/

Genes (101):
- Enc1 (ectodermal-neural cortex 1)
- Ccnd1 (cyclin D1)
- Slc1a5 (solute carrier family 1 member 5)
- Klf15 (KLF transcription factor 15)
- Nrep (neuronal regeneration related protein)
- Tkfc (triokinase and FMN cyclase)
- Sdr42e1 (short chain dehydrogenase/reductase family 42E, member 1)
- Slc13a4 (solute carrier family 13 member 4)
- Tifa (TRAF-interacting protein with forkhead-associated domain)
- Hycc2 (hyccin PI4KA lipid kinase complex subunit 2)
- LOC100912167 (uncharacterized LOC100912167)
- Lrtm2 (leucine rich repeat transmembrane protein 2)
- Bcl6 (BCL6, transcription repressor)
- Cyp8b1 (cytochrome P450 family 8 subfamily B member 1)
- Acsm2 (acyl-CoA synthetase medium-chain family member 2)
- Rab30 (RAB30, member RAS oncogene family)
- Nabp1 (nucleic acid binding protein 1)
- Ltbp1 (latent transforming growth factor beta binding protein 1)
- RT1-CE1 (RT1 class I, locus1)
- Rtp3 (receptor (chemosensory) transporter protein 3)
- Nfe2l2 (NFE2 like bZIP transcription factor 2)
- Rsu1 (Ras suppressor protein 1)
- Igfbp2 (insulin-like growth factor binding protein 2)
- Thrsp (thyroid hormone responsive)
- Sdsl (serine dehydratase-like)
- Psmg3 (proteasome assembly chaperone 3)
- Cldn10 (claudin 10)
- Polg2 (DNA polymerase gamma 2, accessory subunit)
- Acaca (acetyl-CoA carboxylase alpha)
- Nfkbia (NFKB inhibitor alpha)
- Ugt2b34l1 (UDP glucuronosyltransferase 2 family, polypeptide B34 like 1)
- Slc38a3 (solute carrier family 38, member 3)
- Pla2g12a (phospholipase A2, group XIIA)
- Adss1 (adenylosuccinate synthase 1)
- Pklr (pyruvate kinase L/R)
- Adipor2 (adiponectin receptor 2)
- Baiap2l1 (BAR/IMD domain containing adaptor protein 2 like 1)
- Slc25a45 (solute carrier family 25, member 45)
- Rin2 (Ras and Rab interactor 2)
- R3hdm2 (R3H domain containing 2)
- Mid1ip1 (MID1 interacting protein 1)
- Nedd9 (neural precursor cell expressed, developmentally down-regulated 9)
- Scd (stearoyl-CoA desaturase)
- Btg2 (BTG anti-proliferation factor 2)
- Rnd3 (Rho family GTPase 3)
- RBM12B1
- Tnfaip3 (TNF alpha induced protein 3)
- Slc22a5 (solute carrier family 22 member 5)
- Stbd1 (starch binding domain 1)
- Efna1 (ephrin A1)
- Pfdn6 (prefoldin subunit 6)
- Olr59 (olfactory receptor 59)
- Rprm (reprimo, TP53 dependent G2 arrest mediator homolog)
- Acer2 (alkaline ceramidase 2)
- Fabp5 (fatty acid binding protein 5)
- Casp4 (caspase 4)
- Slc10a2 (solute carrier family 10 member 2)
- Lss (lanosterol synthase)
- Ca3 (carbonic anhydrase 3)
- Rapgef4 (Rap guanine nucleotide exchange factor 4)
- Hsd17b2 (hydroxysteroid (17-beta) dehydrogenase 2)
- Agpat3 (1-acylglycerol-3-phosphate O-acyltransferase 3)
- Glyatl2 (glycine-N-acyltransferase-like 2)
- Pdk4 (pyruvate dehydrogenase kinase 4)
- Slc25a25 (solute carrier family 25 member 25)
- Slc27a5 (solute carrier family 27 member 5)
- Gck (glucokinase)
- Slc2a5 (solute carrier family 2 member 5)
- Tsku (tsukushi, small leucine rich proteoglycan)
- Tnfrsf11b (TNF receptor superfamily member 11B)
- Usp2 (ubiquitin specific peptidase 2)
- Rcan1 (regulator of calcineurin 1)
- Cemip2 (cell migration inducing hyaluronidase 2)
- Ech1 (enoyl-CoA hydratase 1)
- Ldaf1 (lipid droplet assembly factor 1)
- Serpina7 (serpin family A member 7)
- Vgll4 (vestigial-like family member 4)
- Dhdds (dehydrodolichyl diphosphate synthase subunit)
- Cavin3 (caveolae associated protein 3)
- Sgk1 (serum/glucocorticoid regulated kinase 1)
- Arhgef26 (Rho guanine nucleotide exchange factor 26)
- Stac3 (SH3 and cysteine rich domain 3)
- Crem (cAMP responsive element modulator)
- Ifrd1 (interferon-related developmental regulator 1)
- Arrdc3 (arrestin domain containing 3)
- AMD2
- Tom1l2 (target of myb1 like 2 membrane trafficking protein)
- Adora2b (adenosine A2B receptor)
- Sall1 (spalt-like transcription factor 1)
- Twnk (twinkle mtDNA helicase)
- Msmo1 (methylsterol monooxygenase 1)
- Epha2 (Eph receptor A2)
- Il6r (interleukin 6 receptor)
- Csrp1 (cysteine and glycine-rich protein 1)
- Mafb (MAF bZIP transcription factor B)
- Tle1 (TLE family member 1, transcriptional corepressor)
- BCL2A1A
- Nrip1 (nuclear receptor interacting protein 1)
- Chmp4c (charged multivesicular body protein 4C)
- Nfe2 (nuclear factor, erythroid 2)
- Fkbp5 (FKBP prolyl isomerase 5)
